NTPCR
Homo sapiens, Harmonizome dataset CM4AI KOLF21J CRISPRi Gene Perturbation Atlas

nucleoside-triphosphatase, cancer-related.  (NCBI Entrez Gene Database, 84284)

Set type: gene perturbation
Association: gene-gene perturbation associations by differential expression of gene A following perturbation of gene B
Measurement: gene expression by RNA-seq

Increased expression (225):
SLC22A16, TMEM100, KCNJ5, PAX6, GDNF, SHCBP1L, SFTPB, BAAT, TDRD1, PARP10, PROB1, TOMM20L, DEGS2, MEP1B, P2RY2, NDRG1, GJA5, HRH4, ABCC9, COLEC10, DCAF4L1, FOXA1, PARP16, TTPA, YY2,
EVPL, SLC10A6, TIE1, NPB, SGCG, FGF7, WAS, RHOV, R3HDM2, NMUR1, MAS1, ACY3, LONRF3, NPIPA7, HYPK, CYP26A1, TAS2R19, ADH6, PTGS1, SULT6B1, PDZD9, IRX1, NKX3-1, LOC107986837, TAFA3,
CABCOCO1, SEPTIN4, CCN3, NECTIN4, TMOD4, SAPCD1, DUSP8, MLN, SLC49A3, CCNP, TEX13C, CIMIP4, CPNE8-AS1, LINC02560, H2BK1, LOC128125822, GREP1, H4C14, CFAP73, CIBAR2, PDC, SLC2A7, C1QTNF9B, KCNAB3, TACSTD2,
SUMO4, MEOX1, CKM, EDAR, CLDN5, LTBP2, ELAVL4, TFEC, ZAN, NPFF, LMNTD2, TMPRSS4, WDR64, WNT16, SLC22A8, CSF2, ACE2, SAMD11, CLDN22, CPED1, LRRC46, SLC6A17, LAIR1, PLET1, SPATA4,
TMED6, CLEC4G, RANBP3L, RUMY3, KLK15, ADAM2, INHA, LCN9, AKR1B10, CLIC5, SHOX2, RBMXL2, ERICH3, OR56A3, EDN1, ARR3, ALDH3B1, SPATA9, CTXN2, ITGB2, NAT2, KLHDC1, KCNA3, IL27, SMPD3,
SMPD1, SLC17A6, ZNF835, VMO1, FAIM2, IGIP, EFCAB12, ITGB3, MAGED4B, FERMT3, PRH2, CTSF, ADGRD1, CLEC4A, CSDC2, CCNI2, GSDMA, ITGBL1, CYP2C19, ZNF534, APCDD1L, PHOSPHO1, EPX, ABCA12, KMO,
RORC, ANKRD62, DNAJC22, APOL4, GCM1, GPD1, OXER1, BIN2, ZNF296, PRSS54, TICAM1, TMEM86B, A3GALT2, PCDHGB1, CLU, PPP1R3E, RAB30, MEDAG, LCA5L, MYRF, NUDT17, ACOX1, BAIAP2L2, ACTR1A, H2AC20,
MYO1E, CLIC2, ADAMTS18, SPATA45, PPP1R14A, CENPL, CDCA7L, FGF12, HNRNPA1L2, LARP1B, POU2F2, ZSCAN30, CFAP92, ZNHIT2, MCFD2, WARS2, CXCL5, KIAA1328, YBEY, ZYG11A, NDUFS5, TP53INP1, ST8SIA2, CTPS2, KCTD8,
SLC25A35, ASIC1, SLC9A2, COL28A1, MCOLN3, PTPRR, CELF2, NICN1, PDCD6, TATDN1, ZNF580, MYH2, GATAD2A, EHD4, VPS4B, CTDSP1, MAK, PIGF, ZNF532, ZNF511, DIPK1A, FAAP20, DNASE1, CARD10, TMEFF2

Decreased expression (136):
- CHST4 (carbohydrate sulfotransferase 4)
- RGPD6 (RANBP2 like and GRIP domain containing 6)
- KLRD1 (killer cell lectin like receptor D1)
- CNTD1 (cyclin N-terminal domain containing 1)
- PTX3 (pentraxin 3)
- ATAD5 (ATPase family AAA domain containing 5)
- FUCA1 (alpha-L-fucosidase 1)
- MATN2 (matrilin 2)
- PRR15 (proline rich 15)
- ZNF543 (zinc finger protein 543)
- GEM (GTP binding protein overexpressed in skeletal muscle)
- RNFT1 (ring finger protein, transmembrane 1)
- ZNF675 (zinc finger protein 675)
- BAIAP3 (BAI1 associated protein 3)
- PCDHGB4 (protocadherin gamma subfamily B, 4)
- LRRIQ1 (leucine rich repeats and IQ motif containing 1)
- PCGF1 (polycomb group ring finger 1)
- DPPA3 (developmental pluripotency associated 3)
- RDH16 (retinol dehydrogenase 16)
- ARID5A (AT-rich interaction domain 5A)
- DNAH2 (dynein axonemal heavy chain 2)
- RAI1 (retinoic acid induced 1)
- BTBD16 (BTB domain containing 16)
- C5AR1 (complement C5a receptor 1)
- LOC124904542 (uncharacterized LOC124904542)
- GPRC5A (G protein-coupled receptor class C group 5 member A)
- ARMCX6 (armadillo repeat containing X-linked 6)
- UAP1L1 (UDP-N-acetylglucosamine pyrophosphorylase 1 like 1)
- PRSS35 (serine protease 35)
- CNTN3 (contactin 3)
- CNGA4 (cyclic nucleotide gated channel subunit alpha 4)
- BHLHE41 (basic helix-loop-helix family member e41)
- PCP4L1 (Purkinje cell protein 4 like 1)
- NBPF10 (NBPF member 10)
- TRIM38 (tripartite motif containing 38)
- ERO1A (endoplasmic reticulum oxidoreductase 1 alpha)
- TEKTIP1 (tektin bundle interacting protein 1)
- PMP22 (peripheral myelin protein 22)
- CALCA (calcitonin related polypeptide alpha)
- OXTR (oxytocin receptor)
- ASB16 (ankyrin repeat and SOCS box containing 16)
- VSTM2B (V-set and transmembrane domain containing 2B)
- ADAMTS15 (ADAM metallopeptidase with thrombospondin type 1 motif 15)
- SPINK1 (serine peptidase inhibitor Kazal type 1)
- NPPC (natriuretic peptide C)
- ZNF491 (zinc finger protein 491)
- STAR (steroidogenic acute regulatory protein)
- PVALEF (parvalbumin like EF-hand containing)
- CCDC177 (coiled-coil domain containing 177)
- CSRNP1 (cysteine and serine rich nuclear protein 1)
- PCDHGA5 (protocadherin gamma subfamily A, 5)
- FAM209A (family with sequence similarity 209 member A)
- ARL9 (ARF like GTPase 9)
- ETV3L (ETS variant transcription factor 3 like)
- WFDC1 (WAP four-disulfide core domain 1)
- CPA6 (carboxypeptidase A6)
- LHX8 (LIM homeobox 8)
- ZC3H12D (zinc finger CCCH-type containing 12D)
- ADAP1 (ArfGAP with dual PH domains 1)
- P2RX3 (purinergic receptor P2X 3)
- TMEM204 (transmembrane protein 204)
- PTH2R (parathyroid hormone 2 receptor)
- CCDC178 (coiled-coil domain containing 178)
- AQP3 (aquaporin 3 (Gill blood group))
- SFRP5 (secreted frizzled related protein 5)
- SMIM24 (small integral membrane protein 24)
- FLRT3 (fibronectin leucine rich transmembrane protein 3)
- CDHR4 (cadherin related family member 4)
- CDCA5 (cell division cycle associated 5)
- GPATCH4 (G-patch domain containing 4 (gene/pseudogene))
- CAVIN1 (caveolae associated protein 1)
- PLAC1 (placenta associated 1)
- ZSCAN20 (zinc finger and SCAN domain containing 20)
- SCML1 (Scm polycomb group protein like 1)
- IRF2BPL (interferon regulatory factor 2 binding protein like)
- PAFAH1B2 (platelet activating factor acetylhydrolase 1b catalytic subunit 2)
- TCEAL8 (transcription elongation factor A like 8)
- KRAS (KRas proto-oncogene, GTPase)
- PCMTD1 (protein-L-isoaspartate (D-aspartate) O-methyltransferase domain containing 1)
- OCIAD2 (OCIA domain containing 2)
- CLVS1 (clavesin 1)
- NPAS2 (neuronal PAS domain protein 2)
- TMCO6 (transmembrane and coiled-coil domains 6)
- AP3S2 (adaptor related protein complex 3 subunit sigma 2)
- MYSM1 (Myb like, SWIRM and MPN domains 1)
- CLMB (calcimembrin)
- TCTA (T cell leukemia translocation altered)
- ZNF671 (zinc finger protein 671)
- GLRX2 (glutaredoxin 2)
- SLC38A9 (solute carrier family 38 member 9)
- FERMT2 (FERM domain containing kindlin 2)
- NTPCR (nucleoside-triphosphatase, cancer-related)
- INSYN2A (inhibitory synaptic factor 2A)
- PALS2 (protein associated with LIN7 2, MAGUK p55 family member)
- PTPRN2 (protein tyrosine phosphatase receptor type N2)
- PLCD1 (phospholipase C delta 1)
- DENND2A (DENN domain containing 2A)
- KBTBD12 (kelch repeat and BTB domain containing 12)
- TTLL3 (tubulin tyrosine ligase like 3)
- POPDC3 (popeye domain cAMP effector 3)
- SHANK3 (SH3 and multiple ankyrin repeat domains 3)
- NUFIP2 (nuclear FMR1 interacting protein 2)
- PCSK2 (proprotein convertase subtilisin/kexin type 2)
- CATSPER4 (cation channel sperm associated 4)
- SDR42E1 (short chain dehydrogenase/reductase family 42E, member 1)
- SELENBP1 (selenium binding protein 1)
- PCP4 (Purkinje cell protein 4)
- STK4 (serine/threonine kinase 4)
- TP53I11 (tumor protein p53 inducible protein 11)
- MPP3 (MAGUK p55 scaffold protein 3)
- CFAP57 (cilia and flagella associated protein 57)
- VPS25 (vacuolar protein sorting 25 homolog)
- VSIG10L (V-set and immunoglobulin domain containing 10 like)
- MXD1 (MAX dimerization protein 1)
- RNF214 (ring finger protein 214)
- CLASP2 (cytoplasmic linker associated protein 2)
- TXNDC12 (thioredoxin domain containing 12)
- TXNDC16 (thioredoxin domain containing 16)
- STS (steroid sulfatase)
- UBQLN2 (ubiquilin 2)
- VWA1 (von Willebrand factor A domain containing 1)
- SOX2 (SRY-box transcription factor 2)
- ARHGEF26 (Rho guanine nucleotide exchange factor 26)
- MVP (major vault protein)
- C11orf98 (chromosome 11 open reading frame 98)
- HARBI1 (harbinger transposase derived 1)
- EXOSC3 (exosome component 3)
- POGLUT1 (protein O-glucosyltransferase 1)
- NIPA2 (NIPA magnesium transporter 2)
- SMIM11 (small integral membrane protein 11)
- CCT2 (chaperonin containing TCP1 subunit 2)
- TRAF1 (TNF receptor associated factor 1)
- SPTBN1 (spectrin beta, non-erythrocytic 1)
- CDC25B (cell division cycle 25B)
- PRLR (prolactin receptor)
- CRELD1 (CRELD disulfide isomerase 1)
